Gene list: Rbm25 Inclusion Alternatively Exons GSE89140 3
Species: Homo sapiens
Database: Enrichr library RNAseq Automatic GEO Signatures Human
Study: GSE89140
Set type: genes differentially expressed between conditions of a GEO RNA-seq study

Up-regulated or higher (250):
RABEP2, MAP2, EDC4, EPAS1, SYTL5, CSF3, MTRNR2L1, ZGPAT, NFE2L1, ZSWIM6, ZNF530, HOXD11, ADRM1, SAMD11, PALM2AKAP2, S100A11, ACADVL, PRSS23, ZCCHC12, FN1, MTRNR2L12, PCDH15, LONRF3, TP53I3, H2BC21,
RCBTB2, DGKB, ID4, RHOC, CALCB, SCG3, ANKRD30BL, KIF4A, CDKN1A, CLU, GPR50, TBX3, IFI6, MED29, RNF145, MINDY3, RYBP, BTN2A1, TIMP1, ARMCX4, MAP1A, BAMBI, MT-ND3, NBPF20, SMG1P3,
TNC, ZPLD1, RP11-434D2.9, ZNF654, LGALS3, PLXNA3, ANKRD1, VPS18, ABCD1, UFD1, CLCN4, H2BC11, SRCAP, CALCOCO1, AP5Z1, NCOA1, HERC2P2, RAD54L2, INA, CNR1, SDSL, PGBD5, RUNX1, SAMD4B, SMAD6,
IGF2, ZNF503, SERTAD1, ENC1, IFI27L2, HERC1, SFXN5, H4C15, DAB1, DNAJA1, PMAIP1, ZNF304, H3C15, LMNA, RP11-206L10.2, ADI1, SAMD9, WDR1, DCAF8, ID2, MAFB, SELENOK, SRRM2, FAT4, ABAT,
ZNF134, TUBB4B, CDKN2B, H2AC6, TCTA, MEPCE, SAT1, EMILIN2, KMT2D, GMPPB, DOK4, SNN, DUSP1, SHB, CREBBP, PICK1, OAS3, PIGG, CCN3, CH17-64J14.4, H4C14, KCNMA1, GOLGA3, HOXB6, TJP2,
LTB4R, RAI2, ZNF274, AKAP13, SPTAN1, BEX5, HMOX1, BASP1, VWA5A, BMPER, AC138969.4, GPX3, UBR4, ACTB, PKD1P6, POLR2A, FLNA, MMP2, PCSK7, NPTX2, FERRY3, ATP6V1D, ARC, TMEM132E, UBC,
MYPN, FGFR3, ID3, GATA2, SMPD1, LAMB3, ANXA1, H1-2, ZFYVE1, CALR, SLIT2, NEU1, RTN1, ACTG1, HSPB8, CDKN2C, DPYSL3, SELENOT, PDPK1, PPP1R15A, CPEB4, RRP9, LPCAT1, UNC5B, PLCL1,
PCDH19, ETV5, GPHRB, FGFBP1, PFDN4, NBPF10, ETV4, SMAD7, CARMIL2, RAB31, H2BC12, PLEKHG4, TFIP11, MT-ND2, CA2, FLCN, GBA1LP, ZFTA, UHMK1, MMRN1, RBM25, SHISA2, CEMIP2, NBPF12, PAX5,
H4C9, PLEC, ZNF85, APOBEC3B, TOLLIP, H2BC5, TMED9, HEXIM1, EP300, MSX2, PCNT, SQSTM1, ID1, SIRT7, MIGA2, SGK1, H2AC11, NBPF14, EEF1A2, DYNC1H1, GP1BB, SERPINH1, MDK, DHRS2, HOXD10,
ARMCX7P, MOSPD1, FAM222A, SMTN, SUPT6H, GTSE1, H3C14, H2AC19, TRMT61A, FAM13B, DNAJB4, ZNF117, FKRP, MYO10, RBM42, EMC10, PRRC2B, AHRR, CRTAC1, VCP, ATF5, TUBB3, FBN1, STX3, H3C10

Down-regulated or lower (250):
ASIC1, OSBPL1A, GPD1L, ADAP1, MTHFD2, ANP32A, RPS2P5, NREP, MTHFD1L, RPL14, EEF1G, TUBB, RPS4X, CTSC, ANKRD27, SLC39A6, RPL39, RPL7, AMIGO3, EEF2K, TEX15, THEM6, NDRG3, SH2D5, RPL22,
RPS16, SCD5, EIF3E, CRTAP, RPS11, GLA, MGAT3, PTPN18, RPS18, DHTKD1, RPL18A, DHCR7, ATF4, SHLD2, GDF7, FAR2, LOC102724560, SLC7A11, BTF3, BTN3A2, FKBP7, SHMT2, PACSIN3, FADS2, ADAP2,
CANX, BCAT1, SLC47A1, RPS8, CCNG1, EEF1B2, ADCY3, RPS24, SQLE, HADH, LRP11, SLC6A15, LAPTM4B, RPL13A, PIK3R3, SLC8A1, RPL41, TRAP1, ALDH1A2, SPOCK3, ITPR3, SYNGR1, TSC22D3, SPRY1, NIPSNAP1,
INSIG1, CDHR1, MSMO1, RPL9, PM20D2, PHGDH, ELOVL2, TOMM20, AMD1, RPS3A, ANXA6, AARS1, CKMT1B, RPL37, PODXL, TGFBR3, PABPC1, AGPAT4, PIGY, LDHA, L2HGDH, PDK1, RPL5, AC007192.4, EEF1A1,
SLC16A2, NRN1, MYB, BNIP3, RPL4, MAPT, SLC37A4, UCK2, MKX, RPS29, SLC1A3, RACK1, RPS3, ASNS, RPL23AP42, GPC3, HNRNPA2B1, MAP2K6, RPL3, SLC27A2, RPL23, GNG4, F2R, SCD, RPL36A,
GJA1, SORD, RAB11FIP4, RPL10A, RPL32, RPL35A, P4HA1, TET1, SLC38A2, EIF4B, PTK7, RPL27A, MEX3A, RPLP0, IPO5, SIN3A, LDHB, PAQR5, NEFM, PKIA, EEF2, RPL15, YARS1, CXCR4, GNRHR2P1,
LTA4H, SNX33, TFRC, RPL7A, RABGGTB, PGK1, HIP1, SULF1, VASH1, MTHFD1, PYCR1, RGMA, BLOC1S5-TXNDC5, PYGL, RP11-298I3.5, RPL10, ZNF395, TSPAN7, SLC29A1, TMT1A, PSAT1, IRS4, SLC39A14, MYC, RARG,
NUDT3, CALD1, BRSK2, HMGA1, SLC6A6, DIRAS1, MATK, MACROH2A2, DDIT4, NID1, FADS1, EIF3F, NACA, SLC6A9, RP11-903H12.5, LRRC75A, SLC2A3P1, ALDH1L2, BHLHE40, GDPD1, ABCA2, PTGES3, RPSA, CYP51A1, ASB13,
LEPR, PPA2, HMGCS1, HNRNPK, NME4, RPL12, MSI1, RPL13, FDFT1, RPS23, PTPRF, SREBF2, CKMT1A, IARS1, TPT1, LRRC20, KLF9, RPL23A, RAPGEF5, ALDH1B1, CCNI, SLC39A10, VKORC1L1, LPAR3, B4GALNT4,
RPL29, ARPIN, SLC38A1, HNRNPA1, ZIC3, PTPRU, RPL30, CFAP97, CDCA7, AIF1L, PDE9A, NAP1L1, XPOT, GNAZ, PPM1H, L3MBTL3, NIPSNAP2, EIF3L, RPS25, GPM6A, STC2, RPS6, SEPTIN3, LRATD2, DBNDD1
